# CPC006 A549 6H-BRD-K45399554-10.0

Organism: Homo sapiens
Source: Enrichr library LINCS L1000 Chem Pert
Set type: genes differentially expressed after treatment with a drug or compound
Resource: https://clue.io/

Up-regulated or higher (63):
ABI2, ABR, ADRB3, AMZ2, APOE, ASRGL1, BATF, C2CD5, C5, CACNA1D, CBLL1, CCDC91, CCDC92, CD6, CDC20, CDH3, CDHR1, CDK4, CFAP298, CHRNG, CIZ1, CLTA, CORT, COTL1, CR2,
CRTAP, CYP2W1, DBH, DHX9, DPT, DSG2, DYRK1A, EDA, EEF1E1, EMC7, EP400, ERBB3, GTF2H3, H4C4, HCG4B, HUS1, JUN, KIAA0753, KLHL11, KRT5, MAIP1, MAPKAPK5-AS1, MNAT1, MPC2, NAXD,
NOTCH1, PHKB, PLXDC1, PTK2B, RFPL2, RGS5, SIKE1, SLC30A10, SNCA, STK10, TNFRSF11B, TRIM13, XK

Down-regulated or lower (12):
ADRA1A MAP3K12 EYA2 IPO7 LHCGR ADAMTS7 CALU ARID5B ITGA2B GOLGB1 CCND3 ATOSB
